Organism: Homo sapiens
Source: Harmonizome dataset Carcinogenome Chemical Perturbation Carcinogenicity Signatures
Set type: small molecule perturbation
Association: gene-small molecule perturbation associations by differential expression of gene following small molecule perturbation
Measurement: gene expression by L1000 assay

Increased expression (70):
MINDY1, VAT1, RAP1GAP, PPARG, ABHD4, FOXO4, TXNRD1, ABCB6, GNAI1, ADGRE5, KDM5A, DIPK1A, NUCB2, CLPX, PLS1, CDPF1, MVP, MLLT11, RFNG, SQSTM1, HSD17B11, KIFBP, POLD4, BACE2, LPGAT1,
UGDH, IKBKE, ZFP36, SKIC2, DNAJB2, SFTPB, INPP4B, CHN1, TRIM16, MAP7, CHAC1, CCP110, ANKRD10, CBR1, CYP11B2, MMAB, NPDC1, ANKRA2, CCL2, UBE2L6, KCNK1, ZBTB35, STX4, ID2, MUC13,
HMOX1, NFKBIA, BBC3, KEAP1, STAP2, CYTH1, PRKCD, ZMYM2, INPP1, OSGIN1, FBXW4, CXCL2, KCTD5, ATP6V0B, PTPN6, FAH, MGAT4B, PHGDH, MMUT, BSDC1

Decreased expression (67):
SLC35F2 CDC20 UBE2C PLK1 TCTN1 CDK1 MELK PSRC1 DNM1L CCNA2 CTNNAL1 LSM6 ST6GALNAC2 TCERG1 POLE2 TSPAN4 PLEKHJ1 TOP2A SPAG4 TLR4 LBR GTF2A2 FGFR4 HMGA2 CNDP2
TOMM34 POLR1A YKT6 SUV39H1 HAT1 IER3 CAB39 ZNF586 BIRC5 AURKB ITGB1BP1 PGAM4 DHX29 CDCA8 ALDOC FAIM CEP55 CCNF PSMG1 RGS2 DERA KIF4A RPIA STMN1 LSM5
DLGAP5 CDKN2A SOAT2 B4GAT1 EXT1 SLC37A4 NFIL3 RGS4 STOML1 CCNB1 PUF60 BUB1B ZNF274 DEPDC1 MRPL17 EPB41L2 TUBA3E

Set: CRCGN014_HEPG2_24H:B22
o-aminoazotoluene 40.0 um perturbation at 24 h in HEPG2 (Carcinogenome)
